# BRD-K24426149_-666_A375_6.0_h_10.0_um

Organism: Homo sapiens
Source: Harmonizome dataset LINCS L1000 CMAP Signatures of Differentially Expressed Genes for Small Molecules
Set type: small molecule perturbation
Association: gene-small molecule associations by differential expression of gene following small molecule perturbation
Measurement: gene expression by L1000 assay

Increased expression (47):
UGDH CLU IGKV4-1 NFKBIA TXNRD1 PIR SQSTM1 XBP1 LXN SLC7A11 RNF167 TXNL1 GRAMD2B HPSE FTH1 ABHD4 PMAIP1 HERPUD1 ELOVL5 ADAM28 GCLM SEL1L3 TBP SFRP4 HSPA6
SCD 1060P11.3 CHI3L1 ABCB6 HMOX1 RBP1 ME1 ALDH7A1 JUN G6PD HSPA1A ATF3 CFB RPS6KA2 CXCL8 HTATIP2 C3 AKR1C2 CHI3L2 RHOB HLA-DQA1 DNAJB1

Decreased expression (43):
ADGRE5 ADGRG6 ANXA3 CAMK2N1 CHGB CHRDL1 COL1A2 ERBB3 ETS2 EXT1 F2RL1 FBXL12 FXYD3 GALNT3 GNAS IFI16 ISG15 KPNA2 LAMB1 LGALS4 LYZ MBNL2 MKI67 MX1 MX2
PIK3R1 PPP2R5E PRSS2 REG1A RGS5 RIPK4 RNF128 SPARC SPINT2 SPTBN1 TFF1 TFPI2 TLE1 TOP2A TPM1 TPM2 VCAN ZNF91
